Organism: Homo sapiens
Source: Enrichr library LINCS L1000 Chem Pert
Set type: genes differentially expressed after treatment with a drug or compound
Resource: https://clue.io/

Up-regulated or higher (69):
ADRA1A AFF1 ALDOA AP1S1 APMAP APOBEC3A ARHGAP28 ASAP2 ASMTL ATP5PF BAZ2A BEX4 CDC14B CDH3 CEP104 CLEC1B CRTAP CYP1A2 DECR2 DIPK2B EXT1 FOXM1 HERC6 HLA-DRA IDUA
IFT81 IGHM IL16 ITGB2 ITSN1 KCNMA1 KCTD14 LEPR MBNL1 MSX1 NCR3 NFIB NOX1 NPEPL1 NUDT21 OTOF P2RX5 PKLR PLSCR2 PNLIPRP2 PPP1R14B PPP2R3C PRX RASA1 RBMS1
REEP4 RPA1 RREB1 SERPINB13 SLC29A1 SLC38A7 SMYD3 SOX11 SPINK2 SRC TBC1D1 TCF12 TDRD3 TRAM2 VEGFA WNT7A WSB2 ZKSCAN5 ZSWIM8

Down-regulated or lower (54):
- ABHD5 (abhydrolase domain containing 5, lysophosphatidic acid acyltransferase)
- ADAM28 (ADAM metallopeptidase domain 28)
- ADCY2 (adenylate cyclase 2)
- ANK2 (ankyrin 2)
- APBB2 (amyloid beta precursor protein binding family B member 2)
- APOBEC3G (apolipoprotein B mRNA editing enzyme catalytic subunit 3G)
- ARHGAP15 (Rho GTPase activating protein 15)
- ATP1A1 (ATPase Na+/K+ transporting subunit alpha 1)
- B4GALT1 (beta-1,4-galactosyltransferase 1)
- BCR (BCR activator of RhoGEF and GTPase)
- BTK (Bruton tyrosine kinase)
- C2orf72 (chromosome 2 open reading frame 72)
- C6orf62 (chromosome 6 open reading frame 62)
- CACTIN (cactin, spliceosome C complex subunit)
- CADM4 (cell adhesion molecule 4)
- CD207 (CD207 molecule)
- CD7 (CD7 molecule)
- CDH4 (cadherin 4)
- CENPM (centromere protein M)
- CEP83 (centrosomal protein 83)
- CHD3 (chromodomain helicase DNA binding protein 3)
- CIRBP (cold inducible RNA binding protein)
- COCH (cochlin)
- CREB1 (cAMP responsive element binding protein 1)
- CXCR4 (C-X-C motif chemokine receptor 4)
- DENND3 (DENN domain containing 3)
- DEPDC5 (DEP domain containing 5, GATOR1 subcomplex subunit)
- DLK2 (delta like non-canonical Notch ligand 2)
- DNAJB2 (DnaJ heat shock protein family (Hsp40) member B2)
- DNAJC9 (DnaJ heat shock protein family (Hsp40) member C9)
- ETS2 (ETS proto-oncogene 2, transcription factor)
- FOXO3 (forkhead box O3)
- GFI1B (growth factor independent 1B transcriptional repressor)
- H2AC11 (H2A clustered histone 11)
- HFE (homeostatic iron regulator)
- HMGCR (3-hydroxy-3-methylglutaryl-CoA reductase)
- HMGCS1 (3-hydroxy-3-methylglutaryl-CoA synthase 1)
- IGF1R (insulin like growth factor 1 receptor)
- KCNAB1 (potassium voltage-gated channel subfamily A regulatory beta subunit 1)
- KHDC4 (KH domain containing 4, pre-mRNA splicing factor)
- LLPH (LLP homolog, long-term synaptic facilitation factor)
- LSR (lipolysis stimulated lipoprotein receptor)
- METRN (meteorin, glial cell differentiation regulator)
- MTCL1 (microtubule crosslinking factor 1)
- NFE2L2 (NFE2 like bZIP transcription factor 2)
- NUP188 (nucleoporin 188)
- PIN1 (peptidylprolyl cis/trans isomerase, NIMA-interacting 1)
- PNKP (polynucleotide kinase 3'-phosphatase)
- TSEN2 (tRNA splicing endonuclease subunit 2)
- TSPAN6 (tetraspanin 6)
- UTP25 (UTP25 small subunit processome component)
- ZNF274 (zinc finger protein 274)
- ZNF395 (zinc finger protein 395)
- ZNF586 (zinc finger protein 586)

Set: CPC013 NPC 24H-BRD-K58347372-10.0
